# BRD-A76490030_2-[(chloroacetyl)(3,4-dimethylphenyl)amino]-N-cyclohexyl-2-pyridin-3-ylacetamide_A375_6.0_h_10.0_um

Organism: Homo sapiens
Source: Harmonizome dataset LINCS L1000 CMAP Signatures of Differentially Expressed Genes for Small Molecules
Set type: small molecule perturbation
Association: gene-small molecule associations by differential expression of gene following small molecule perturbation
Measurement: gene expression by L1000 assay

Increased expression (150):
- HBEGF (heparin binding EGF like growth factor)
- SERTAD2 (SERTA domain containing 2)
- PFKFB3 (6-phosphofructo-2-kinase/fructose-2,6-biphosphatase 3)
- SELE (selectin E)
- SLC39A8 (solute carrier family 39 member 8)
- SLC7A11 (solute carrier family 7 member 11)
- KLF5 (KLF transcription factor 5)
- DNAJB1 (DnaJ heat shock protein family (Hsp40) member B1)
- PLAU (plasminogen activator, urokinase)
- HSPH1 (heat shock protein family H (Hsp110) member 1)
- NPC1 (NPC intracellular cholesterol transporter 1)
- KLF4 (KLF transcription factor 4)
- CXCL2 (C-X-C motif chemokine ligand 2)
- HSPA1A (heat shock protein family A (Hsp70) member 1A)
- NR4A2 (nuclear receptor subfamily 4 group A member 2)
- MXI1 (MAX interactor 1, dimerization protein)
- MAPK1IP1L (mitogen-activated protein kinase 1 interacting protein 1 like)
- PHLDA2 (pleckstrin homology like domain family A member 2)
- DSP (desmoplakin)
- KDM6B (lysine demethylase 6B)
- THBD (thrombomodulin)
- CXCL1 (C-X-C motif chemokine ligand 1)
- PMAIP1 (phorbol-12-myristate-13-acetate-induced protein 1)
- STX1A (syntaxin 1A)
- NFATC1 (nuclear factor of activated T cells 1)
- GADD45A (growth arrest and DNA damage inducible alpha)
- BTG1 (BTG anti-proliferation factor 1)
- SPRR2B (small proline rich protein 2B)
- UGDH (UDP-glucose 6-dehydrogenase)
- ISG20 (interferon stimulated exonuclease gene 20)
- DUSP1 (dual specificity phosphatase 1)
- PLPP3 (phospholipid phosphatase 3)
- LY6D (lymphocyte antigen 6 family member D)
- ALDOC (aldolase, fructose-bisphosphate C)
- MT1X (metallothionein 1X)
- MSX1 (msh homeobox 1)
- CDKN1A (cyclin dependent kinase inhibitor 1A)
- MMP3 (matrix metallopeptidase 3)
- COXFA4L2 (cytochrome c oxidase hypoxia associated subunit FA4L2)
- MT1M (metallothionein 1M)
- BCL3 (BCL3 transcription coactivator)
- SQSTM1 (sequestosome 1)
- EGFR (epidermal growth factor receptor)
- KCNK1 (potassium two pore domain channel subfamily K member 1)
- PIK3CA (phosphatidylinositol-4,5-bisphosphate 3-kinase catalytic subunit alpha)
- NDRG1 (N-myc downstream regulated 1)
- KRT14 (keratin 14)
- F3 (coagulation factor III, tissue factor)
- JUND (JunD proto-oncogene, AP-1 transcription factor subunit)
- ADM (adrenomedullin)
- DNAJB4 (DnaJ heat shock protein family (Hsp40) member B4)
- CTSL (cathepsin L)
- KRT6A (keratin 6A)
- ME1 (malic enzyme 1)
- TRIB1 (tribbles pseudokinase 1)
- MMP1 (matrix metallopeptidase 1)
- KRT17 (keratin 17)
- INSIG1 (insulin induced gene 1)
- DDIT3 (DNA damage inducible transcript 3)
- ASNS (asparagine synthetase (glutamine-hydrolyzing))
- TSC22D1 (TSC22 domain family member 1)
- IFI27 (interferon alpha inducible protein 27)
- SFN (stratifin)
- ISLR (immunoglobulin superfamily containing leucine rich repeat)
- BAG3 (BAG cochaperone 3)
- MINK1 (misshapen like kinase 1)
- SELENBP1 (selenium binding protein 1)
- FTH1 (ferritin heavy chain 1)
- RRAD (RRAD, Ras related glycolysis inhibitor and calcium channel regulator)
- RGCC (regulator of cell cycle)
- RGS1 (regulator of G protein signaling 1)
- ZNF586 (zinc finger protein 586)
- PDE2A (phosphodiesterase 2A)
- KLHL24 (kelch like family member 24)
- RIOK3 (RIO kinase 3)
- DUSP5 (dual specificity phosphatase 5)
- ACKR3 (atypical chemokine receptor 3)
- HSPA6 (heat shock protein family A (Hsp70) member 6)
- ZFP36L1 (ZFP36 like 1 zinc finger CCCH-type)
- SERPINB2 (serpin family B member 2)
- EPB41L3 (erythrocyte membrane protein band 4.1 like 3)
- ATP2B1 (ATPase plasma membrane Ca2+ transporting 1)
- BTG3 (BTG anti-proliferation factor 3)
- AKAP13 (A-kinase anchoring protein 13)
- GPM6B (glycoprotein M6B)
- MAFF (MAF bZIP transcription factor F)
- SLC2A3 (solute carrier family 2 member 3)
- JUNB (JunB proto-oncogene, AP-1 transcription factor subunit)
- FOSL2 (FOS like 2, AP-1 transcription factor subunit)
- MAST4 (microtubule associated serine/threonine kinase family member 4)
- CD55 (CD55 molecule (Cromer blood group))
- KDM3A (lysine demethylase 3A)
- KRT5 (keratin 5)
- IER5 (immediate early response 5)
- FOSB (FosB proto-oncogene, AP-1 transcription factor subunit)
- RNF167 (ring finger protein 167)
- HERPUD1 (homocysteine inducible ER protein with ubiquitin like domain 1)
- NR4A1 (nuclear receptor subfamily 4 group A member 1)
- RGS16 (regulator of G protein signaling 16)
- RHOB (ras homolog family member B)
- 1060P11.3
- S100P (S100 calcium binding protein P)
- KLF6 (KLF transcription factor 6)
- TNFAIP3 (TNF alpha induced protein 3)
- PKP1 (plakophilin 1)
- NFKBIA (NFKB inhibitor alpha)
- BNIP3L (BCL2 interacting protein 3 like)
- NUPR1 (nuclear protein 1, transcriptional regulator)
- PMP22 (peripheral myelin protein 22)
- HCAR3 (hydroxycarboxylic acid receptor 3)
- SRRM2 (serine/arginine repetitive matrix 2)
- OLFML2A (olfactomedin like 2A)
- TP63 (tumor protein p63)
- DSG3 (desmoglein 3)
- RGS10 (regulator of G protein signaling 10)
- FOS (Fos proto-oncogene, AP-1 transcription factor subunit)
- MT1F (metallothionein 1F)
- MMP10 (matrix metallopeptidase 10)
- HMOX1 (heme oxygenase 1)
- CCN5 (cellular communication network factor 5)
- ZFP36 (ZFP36 zinc finger CCCH-type)
- CXCL8 (C-X-C motif chemokine ligand 8)
- STC1 (stanniocalcin 1)
- PI3 (peptidase inhibitor 3)
- EGR1 (early growth response 1)
- TUBB2A (tubulin beta 2A class IIa)
- ASS1 (argininosuccinate synthase 1)
- BHLHE40 (basic helix-loop-helix family member e40)
- EIF5A (eukaryotic translation initiation factor 5A)
- PPP1R15A (protein phosphatase 1 regulatory subunit 15A)
- SPRR1A (small proline rich protein 1A)
- SFRP4 (secreted frizzled related protein 4)
- MCL1 (MCL1 apoptosis regulator, BCL2 family member)
- S100A2 (S100 calcium binding protein A2)
- JUN (Jun proto-oncogene, AP-1 transcription factor subunit)
- LDLR (low density lipoprotein receptor)
- GBP1 (guanylate binding protein 1)
- RELB (RELB proto-oncogene, NF-kB subunit)
- DUSP2 (dual specificity phosphatase 2)
- ARHGEF2 (Rho/Rac guanine nucleotide exchange factor 2)
- SOD2 (superoxide dismutase 2)
- RNASE1 (ribonuclease A family member 1, pancreatic)
- KRT15 (keratin 15)
- KTN1 (kinectin 1)
- ATF3 (activating transcription factor 3)
- TNIP1 (TNFAIP3 interacting protein 1)
- EGR3 (early growth response 3)
- VEGFA (vascular endothelial growth factor A)
- KRT6B (keratin 6B)
- DDIT4 (DNA damage inducible transcript 4)

Decreased expression (88):
ACACB ACP6 ADO ALCAM ARL6IP5 ARMCX2 AURKA B3GNT1 BMI1 CCNA2 CCND2 CCNF CHCHD7 COL1A2 COL5A2 CPD CYTL1 DKK1 DNAAF2 DUOX2 DUSP4 DUSP6 EFR3A ENC1 ERBB3
EXOSC4 F2R FARP1 FBXO9 FEN1 GRB14 GSPT2 HES1 HLA-DPB1 HOPX HOXA10 HOXA5 IGFBP7 IL27RA IMP3 INTS5 IQGAP2 JADE1 JADE2 KLHL9 KRT7 LGALS1 MAGED1 MGP MLEC
NACC2 NFATC3 NISCH NPY NRIP1 OLFM4 PDXK PEG10 PIP4K2B PLK1 POSTN PRPF4 PSPH RARRES1 RBM47 RGS2 RNF128 RRP1B RRS1 SEPHS1 SLC1A1 SLC25A46 SPARC SPINK2 SRSF6
SUOX SUV39H1 TFAP2B TFPI2 TIMP3 TLE1 TLR4 TM4SF1 TNIK UGT2B28 UNC119B VCAN YME1L1
